# Brucella suis (strain VTRS1)_mouse_J774.A1 macrophage cells_GDS4432_microbe:159

Organism: Mus musculus
Source: Enrichr library Microbe Perturbations from GEO
Set type: genes differentially expressed after infection
Resource: http://www.ncbi.nlm.nih.gov/geo/

Up-regulated or higher (234):
1700001G17Rik, 2310022A10Rik, Particl, Dnaaf8, Tmem269, 4930564B12Rik, 4930566N20Rik, 4933405L10Rik, 5830448L01Rik, Yod1, 6430501K19Rik, A430005L14Rik, AA511254, AA511261, Abcb9, Acer2, Aco2, Actc1, Ahcy, Amn1, Antxr2, Aprt, Atp6v0e, Atraid, B230219N05Rik,
B9d1, Bax, BB086117, BC094435, Bcar3, Bex2, Bnc1, Brca1, Bri3bp, Zfp607b, Mir9-2hg, C1galt1c1, C2, C79685, Camk2d, Cbr2, Cbx3, Cbx4, Ccdc32, Ccl9, Cct6b, Cct7, Cdkn1b, Cenpc1, Cep57,
Chia1, Chn1, Chpf, Chrnb1, Clmn, Cln3, Col1a1, Cpeb4, Creb3l2, Cryab, Cyb5r4, D2Ertd112e, D930002L09Rik, Daglb, Ddit4l, Dhrs1, Dhx40, Dmp1, Dnajb12, Dnajc2, Dusp16, Dysf, Ednrb, Ehd1, Eif3h,
Eme2, Exog, Fam50b, Fance, Fgg, Fhl2, Flot2, Flt1, Frem1, Ftcd, Fxr2, Gabra6, Galc, Gas6, Glb1, Glg1, Glrx, Glyctk, GM3601, Gm4274, Gm7967, Gng3, Golga7, Gpn3, Hdac5,
Hes7, Hjv, Hmgb3, Htr1b, Hvcn1, Ift54, Inpp5b, Isyna1, Itch, Kank2, Kcnj14, Kdm4b, Kis2, Klb, Lamb2, Lims1, Lxn, Lzts3, Magoh, Maml2, Map7d1, Mat1a, Mcpt8, Mep1a, Mfng,
Mgrn1, Mgst1, Micall1, Mid1ip1, Mkrn2, Mmut, Morc1, Mpp3, Ms4a15, Mzb1, Naa38, Nagk, Nap1l2, Nek5, Nfrkb, Nr0b2, Nsmce3, Osbpl1a, Pabpc5, Panx3, Pard6g, Pbx1, Pdpk1, Perp, Pgbd5,
Pirb, Pja1, Pla2g4c, Plekha4, Plekha6, Plxna1, Pnkp, Podxl, Ppme1, Prcp, Prkn, Prl3d1, Prpf38b, Rbpj, Rcbtb2, Rccd1, Rcvrn, Rdh10, Rdh16, Rfc3, Rnaset2b, Rnd2, Rnf39, Rpl35a, Rps20,
Rptoros, Sack1f, Scarb1, Scrn2, Scyl1, Sec14l5, Sf3b1, Sfrp5, Siglecg, Skic2, Slamf9, Slc13a4, Slc18a3, Slc25a1, Slc7a15, Slco6b1, Slfn8, Smpd2, Snn, Snrpa1, Spink1, Spryd4, Srp54a, Srst, Strap,
Stt3a, Surf4, Syne2, Tagap1, Tcl1b4, Tent2, Them7, Thsd7b, Tmsb4x, Tnpo2, Tpbpa, Treml1, Tuba1b, Tubgcp3, Tusc1, Tyw1, Ubl3, Ugt2b34, Unc119b, Usp21, Uvssa, Vgll4, Vkorc1, Wtap, Xylb,
Ykt6, Zbtb40, Zdhhc22, Zfp282, Zfp286it, Zfp788, Zfp958, Zfp423, Zp1

Down-regulated or lower (366):
Gm12359 Gpr171 Zcchc10 Kdelr1 Cant1 Rlig1 Ddx1 Lrfn4 Slc9a1 Snx3 Elane Fkbp8 Sik1 Zbtb4 Ifi27 Xk Gm9706 Alkbh3 Ddx20 Slc16a7 Ankrd42 Cic Dlc1 Or13c7c Phf1
Brk1 Utp15 Slc25a3 Pcx Ccdc97 Taco1os Tmc6 Vmn1r49 Psmc3ip Ddx55 Hbb-b1 Gripap1 Eif2b1 Fgd3 Pdia3 Soat2 Chchd2 Trap1 Ppfibp1 Hfe 4733401D01Rik Snord47 Gstp1 Gpr34 D2Ertd239e
Sugct Rplp1 Tgoln1 Pram1 Gm12863 Tpst2 Gm9946 Maged1 Tifa Xpnpep2 Uox Lrrc2 Lmo7 2210419D22Rik Ammecr1 Abhd17a Sap30l Fpgt 2310031A07Rik Brwd1 Eif3m Meox1 Cpeb1 Qars1 C78704
Unc13b BC065403 Dhx15 Csdc2 Tmem181a Parp2 Slc48a1 Arl8b 4930480K02Rik Brf2 1700110I01Rik Myl6 Zfpl1 2900009J06Rik Txndc12 Prr9 Zranb2 Tob2 D630004N19Rik Fam98a Clp1 Renbp Apbb1 Rbbp7 Ndufa2
Prph Snrnp27 Ndrg3 Adgra2 Usp39 Dcdc2a Slc37a1 Wdr62 4930456G14Rik Wrn Mrpl57 Ccdc73 Klrb1c BC029214 3021401N23Rik Mbl1 Ifrd1 Ktn1 Myrip Sec61g Esrp1 Copb1 Ino80 Tmem236 4930556N09Rik
Yeats4 C76434 Atox1 Rnase2b Gm13238 Gm3892 Abhd11 Loricrin Faf2 Exoc3l2 Msgn1 2810404M03Rik Iyd Capza1 Tbx6 Apobec4 4933415A04Rik Tm4sf5 Lrrc4 Arhgap45 Bmp2 Itpripl1 Rab1b Pdcl3 Arl6ip1
Rrp1 Txnrd2 Syt5 Umod Arrdc2 Asf1b Zfp719 Alpl BC031181 Rps5 Gbf1 Slc2a4 1700003P14Rik Ier2 1700008J07Rik Gpr155 Shq1 E130304I02Rik Six6 Tsen54 Gstt2 C3 Irf7 Serpinb1a Clstn1
Tcea3 Arhgdib 4930466I24Rik Mto1 P2rx7 Ezr Sod2 Tm4sf20 Scx Fundc1 4931428A05Rik 4930428O21Rik Tub Pask Coa8 Rwdd2a Wdr45b Frrs1 E130107B13Rik Slco1c1 Utp3 Ccna2 Lamtor5 Tpbg Syt11
Scpep1 Manea Zfp410 Mcm8 8030456M14Rik Fmc1 Ska2 Mesp2 Dazap2 LOC100503215 Nmral1 Sdf2 Anapc2 Ly6g6c Peg3 1700048M11Rik Pam16 C79490 Stab1 Etfb Ccr1l1 Tlnrd1 Ldoc1 Mutyh Gpr101
Jade3 Cct8 Ern2 Ppargc1a Shmt2 Plekhm3 Cap2 Ebf1 Pars2 Ube2g1 Gm10421 Alpk3 4930578I06Rik Nags Pdha1 Ap1b1 Esyt2 A730056A06Rik Rasa3 Edem1 1700120B22Rik Tex38 9230112J17Rik Synrg Llgl1
Plpp5 Synj2bp Nop2 9030607J07Rik Wdr53 Trdv2-2 Krtap5-3 Atp1b3 Amy2a4 Rbm15b Apba3 Ubqln1 Gipc2 Krtap12-1 Strn4 AU015536 C1qtnf3 Cldn11 Npdc1 Mknk2 Osbpl11 Gm15122 Pym1 Gm17494 Mypn
Orc3 Spock1 Rhox5 Col11a2 AW556556 4933436E23Rik Nap1l3 Arnt2 Esco1 Samd9l Svep1 Rras2 Strn3 Sptb Itga2b St8sia2 Plpbp Fryl Capn10 Napa Pigyl 4930500H12Rik C76555 Eif1b Cd83
Mrps5 Bambi Gtf2f1 A530030E21Rik Mtnr1a Panx1 Arrdc3 C8a E230016M11Rik Eif3j1 C79240 4930540E01Rik Abca12 Ramac Wsb1 Naa60 Popdc2 Hmgb1 Slc23a3 Spef1l E030030I06Rik Cdh11 Kcnv2 Sftpd Mpo
Srrt Exoc6 Arpc1b Ptcd2 Plekho1 C80993 Ftl1 Pan2 Cyp26a1 Mal Gmpr2 Ddx3y Slc39a5 Ube2w Plekha2 Wfikkn2 Smpdl3b Cd82 Elovl5 Paqr4 Clnkos BC025446 Tubb2a-ps2 Ace Hunk
Vstm5 2900073C17Rik Emc4 Papln Irf5 Dvl1 A230071A22Rik Paxip1 Ube2e1 Vac14 4930524B15Rik Ifnab Ero1a Map2k1 Gpsm1 Rcor2

Study: GDS4432
